Organism: Homo sapiens
Source: Harmonizome dataset Carcinogenome Chemical Perturbation Carcinogenicity Signatures
Set type: small molecule perturbation
Association: gene-small molecule perturbation associations by differential expression of gene following small molecule perturbation
Measurement: gene expression by L1000 assay

Increased expression (122):
- BLCAP (BLCAP apoptosis inducing factor)
- ABHD4 (abhydrolase domain containing 4, N-acyl phospholipase B)
- RPS6KA1 (ribosomal protein S6 kinase A1)
- INPP1 (inositol polyphosphate-1-phosphatase)
- MICALL1 (MICAL like 1)
- ASCC3 (activating signal cointegrator 1 complex subunit 3)
- DDB2 (damage specific DNA binding protein 2)
- CDPF1 (cysteine rich DPF motif domain containing 1)
- MTHFD2 (methylenetetrahydrofolate dehydrogenase (NADP+ dependent) 2, methenyltetrahydrofolate cyclohydrolase)
- TIMP2 (TIMP metallopeptidase inhibitor 2)
- CNPY3 (canopy FGF signaling regulator 3)
- CYCS (cytochrome c, somatic)
- DNAJB2 (DnaJ heat shock protein family (Hsp40) member B2)
- GPC1 (glypican 1)
- TERF2IP (TERF2 interacting protein)
- CPSF4 (cleavage and polyadenylation specific factor 4)
- PCK2 (phosphoenolpyruvate carboxykinase 2, mitochondrial)
- FOSL1 (FOS like 1, AP-1 transcription factor subunit)
- TUBB6 (tubulin beta 6 class V)
- KDM5A (lysine demethylase 5A)
- GNAI1 (G protein subunit alpha i1)
- TXNRD1 (thioredoxin reductase 1)
- ANKRD10 (ankyrin repeat domain 10)
- CCDC92 (coiled-coil domain containing 92)
- CLPX (caseinolytic mitochondrial matrix peptidase chaperone subunit X)
- TEX10 (testis expressed 10)
- PMAIP1 (phorbol-12-myristate-13-acetate-induced protein 1)
- ABL1 (ABL proto-oncogene 1, non-receptor tyrosine kinase)
- KEAP1 (kelch like ECH associated protein 1)
- VAT1 (vesicle amine transport 1)
- EVL (Enah/Vasp-like)
- CASC3 (CASC3 exon junction complex subunit)
- PLOD3 (procollagen-lysine,2-oxoglutarate 5-dioxygenase 3)
- ABCC5 (ATP binding cassette subfamily C member 5)
- CCP110 (centriolar coiled-coil protein 110)
- KLHL21 (kelch like family member 21)
- UBQLN2 (ubiquilin 2)
- ADGRG1 (adhesion G protein-coupled receptor G1)
- LRP10 (LDL receptor related protein 10)
- DYNLT3 (dynein light chain Tctex-type 3)
- EIF4EBP1 (eukaryotic translation initiation factor 4E binding protein 1)
- POLD4 (DNA polymerase delta 4, accessory subunit)
- P4HA2 (prolyl 4-hydroxylase subunit alpha 2)
- XPC (XPC complex subunit, DNA damage recognition and repair factor)
- ATG9A (autophagy related 9A)
- ELAC2 (elaC ribonuclease Z 2)
- RFNG (RFNG O-fucosylpeptide 3-beta-N-acetylglucosaminyltransferase)
- UBE3C (ubiquitin protein ligase E3C)
- TWF2 (twinfilin actin binding protein 2)
- LRPAP1 (LDL receptor related protein associated protein 1)
- DDIT4 (DNA damage inducible transcript 4)
- STX1A (syntaxin 1A)
- LSR (lipolysis stimulated lipoprotein receptor)
- CXCL2 (C-X-C motif chemokine ligand 2)
- KHDC4 (KH domain containing 4, pre-mRNA splicing factor)
- PHLDA3 (pleckstrin homology like domain family A member 3)
- PRKCD (protein kinase C delta)
- LSM6 (LSM6 homolog, U6 small nuclear RNA and mRNA degradation associated)
- SKIC2 (SKI2 subunit of superkiller complex)
- IDE (insulin degrading enzyme)
- RAB11FIP1 (RAB11 family interacting protein 1)
- KIFBP (kinesin family binding protein)
- IL4R (interleukin 4 receptor)
- GATA2 (GATA binding protein 2)
- YTHDF1 (YTH N6-methyladenosine RNA binding protein F1)
- ZBTB35 (zinc finger and BTB domain containing 35)
- AARS1 (alanyl-tRNA synthetase 1)
- RAP1GAP (RAP1 GTPase activating protein)
- DUSP6 (dual specificity phosphatase 6)
- CDC45 (cell division cycle 45)
- IER3 (immediate early response 3)
- ADO (2-aminoethanethiol dioxygenase)
- PPRC1 (PPARG related coactivator 1)
- MAP7D1 (MAP7 domain containing 1)
- TOR1A (torsin family 1 member A)
- UBE2A (ubiquitin conjugating enzyme E2 A)
- SFTPB (surfactant protein B)
- PIAS3 (protein inhibitor of activated STAT 3)
- LAMB3 (laminin subunit beta 3)
- SMAD3 (SMAD family member 3)
- PROSER1 (proline and serine rich 1)
- PDCD11 (programmed cell death 11)
- CSNK1E (casein kinase 1 epsilon)
- BECN1 (beclin 1)
- KCNK1 (potassium two pore domain channel subfamily K member 1)
- IRAK1 (interleukin 1 receptor associated kinase 1)
- OFD1 (OFD1 centriole and centriolar satellite protein)
- POM121C (POM121 transmembrane nucleoporin C)
- NCOA6 (nuclear receptor coactivator 6)
- ZC3H4 (zinc finger CCCH-type containing 4)
- SRC (SRC proto-oncogene, non-receptor tyrosine kinase)
- ATG2A (autophagy related 2A)
- GARS1 (glycyl-tRNA synthetase 1)
- KDM3A (lysine demethylase 3A)
- ADGRE5 (adhesion G protein-coupled receptor E5)
- MBTPS1 (membrane bound transcription factor peptidase, site 1)
- ITCH (itchy E3 ubiquitin protein ligase)
- COG7 (component of oligomeric golgi complex 7)
- TIGAR (TP53 induced glycolysis regulatory phosphatase)
- CDK5RAP1 (CDK5RAP1 mitochondrial tRNA methylthiotransferase)
- GADD45A (growth arrest and DNA damage inducible alpha)
- TNFRSF10B (TNF receptor superfamily member 10b)
- RBM15B (RNA binding motif protein 15B)
- HMBOX1 (homeobox containing 1)
- NPIPB5 (nuclear pore complex interacting protein family member B5)
- PRAF2 (PRA1 domain family member 2)
- ZMAT3 (zinc finger matrin-type 3)
- RALGDS (ral guanine nucleotide dissociation stimulator)
- MICAL1 (microtubule associated monooxygenase, calponin and LIM domain containing 1)
- EEF1B2 (eukaryotic translation elongation factor 1 beta 2)
- ULK1 (unc-51 like autophagy activating kinase 1)
- CHD8 (chromodomain helicase DNA binding protein 8)
- YY1AP1 (YY1 associated protein 1)
- SQSTM1 (sequestosome 1)
- EGR1 (early growth response 1)
- RBM10 (RNA binding motif protein 10)
- SEL1L3 (SEL1L family member 3)
- MSN (moesin)
- DUSP14 (dual specificity phosphatase 14)
- S100A11 (S100 calcium binding protein A11)
- TP53 (tumor protein p53)
- SMARCD2 (SWI/SNF related BAF chromatin remodeling complex subunit D2)

Decreased expression (188):
ISOC1 FGFR4 TCTN1 LDHD HMGCR HMGCS1 PLEKHJ1 PECR PCNA ADI1 RSU1 SOAT2 ALDOC ANO10 NUCB2 PSRC1 CRELD2 MSRA POLE2 FDFT1 MYL9 IDH1 PKIG SLC35A1 DERA
CCNB1 PEG10 CCNB2 RPS4Y1 NIPSNAP1 COMMD10 RPIA LOC124907782 BNIP3 BLMH PSMG1 TIMM22 PCCB UBE2L6 AURKB TLR4 HAT1 ACAA1 DNAJA3 ANXA7 PGM1 STMN1 PSME2 ZNF586 HYOU1
RFC2 HMGA2 A1CF PLS1 HADH CBR1 PCBD1 VPS28 RABL3 STAP2 FABP1 NDUFB6 HSD3B1 DENND2D HACD3 KDELR2 MOCS2 PARP1 GPC5 COPB2 MSH6 PKLR TUBAL3 CHMP6 GIPC2
LBR CCNA2 NLRP2B MSMO1 EPHA5 HEBP1 PID1 ADH6 CZIB RAI14 PLK1 PROS1 SELENOF MVD PAH TCEAL4 KRT35 GNAS PLA2G2A SLC17A6 LRRC19 TRIM36 CTNND2 NR1H4 DECR1
GLYAT MAP3K4 PDHX PRKAR2B CPNE3 TRAPPC3 ILK TPH1 PHKB TRPM3 ZIC4 SLC30A10 GAP43 CACNB2 RIT2 SDF2L1 SYN2 SLC17A2 SKIC8 TTC1 GPR50 LYRM4 BTBD8 ZNF385D SSTR2
SLC2A2 PXMP2 SCN11A MAP3K13 CA7 DNMT3L ITGAE COX16 PPEF1 SARS2 CLIC5 KLK15 IFNA7 EPCIP HTR1E ANAPC15 ANGPTL7 CNKSR2 RGN ACSBG1 CDO1 ATRNL1 THEM6 GABRA5 LIME1
PAK4 IL17F PCDHB8 CACNG3 PGAM4 MBL2 TBX10 ABCD3 PCK1 RAB4B CHEK2 THNSL1 RRAGB NMBR VASH2 HNF4G FGL2 LYVE1 PSMA5 NPTX1 NFKBIA CARTPT FAM114A1 TMEM53 OR2B2
IFNA16 NRTN HSPB1 HYDIN CPLX2 CSH2 SSX2IP UGT2B10 ANGPT4 ADH1A CASP7 CRNKL1 ELOVL2

Gene list: CRCGN009_HEPG2_24H:A18
o-aminoazotoluene 1.25 um perturbation at 24 h in HEPG2 (Carcinogenome)
